Organism: Homo sapiens
Source: Harmonizome dataset CM4AI KOLF21J CRISPRi Gene Perturbation Atlas
Set type: gene perturbation
Association: gene-gene perturbation associations by differential expression of gene A following perturbation of gene B
Measurement: gene expression by RNA-seq

Increased expression (277):
GNMT, SCARF1, PUS10, BLOC1S3, ADGRG3, CNRIP1, PRLR, INHBC, IGSF23, RTP1, GPAT3, RNF128, ITGBL1, RPGRIP1, PDE1A, FANK1, FBXL8, HLA-DRA, BTBD17, RAD9B, PCDHGB7, WASL-DT, WNT3A, PROB1, NPFFR1,
TUBA4B, SLC37A2, HAPLN2, CORO1A, GTF2IRD2, GPRASP3, SEC14L4, MC1R, UCHL1, NXPH4, SPINK6, CX3CL1, ZNF492, MEP1B, WEE2, MYT1L, GJA9, GJA5, GJA3, HLF, LAPTM5, CELF2, TNFRSF13C, SPOCK2, DNAJC5G,
TAS2R31, TBX15, MYBPC1, SHCBP1L, GPR20, COA3, ASMT, UBE2T, TRPV2, GADL1, TPSD1, SNPH, NLRP10, TMEM72, SIRT2, LBP, GRIA2, GSTM2, HBA1, BMP8A, APOA2, CA9, GFAP, COL8A2, GCSH,
TNC, XCL2, ASB10, SLC25A45, EXOC1L, RIPOR1, PSPN, LINGO3, SUDS3, ALX4, SF3B6, PLCZ1, CCN5, C1QTNF9B, ANO6, KLB, MASP2, H2BC12, GUCY1A1, LOC124904542, SMIM35, IQCN, IHO1, TMEM225B, TAFA1,
CFAP141, RTL5, PLPP4, ACOD1, CCDC198, CCN6, CCDC43, ASIC1, MAL, THPO, DAO, OR6C2, SERTAD4, IRF8, CLDN2, CAPN11, DDX47, ISM2, CPNE5, CPED1, CD48, TACSTD2, CCDC102A, TAS1R1, VCX3B,
PHLDB3, SAA1, CELA2A, CACNG4, CLDN23, RASAL2, PRRT1, TLR3, S1PR3, SPDYE6, LCN12, CEACAM19, DDX60, ZNF541, C6orf163, RSPH10B2, THTPA, ZSCAN16, WFDC1, GOLGA6B, TDRD10, PLET1, CCDC179, RASGRP3, EDN2,
BRDT, HHAT, SMYD1, GNG8, DOC2B, CASS4, NCR3LG1, BMX, APOB, NPIPB15, NPPA, LRRC4C, FNDC1, KCNK3, EPGN, RHBDL1, KLK6, LDLRAD2, PAQR9, HLA-G, SERPINB4, SERPINB5, OPTC, MGP, OTULIN,
PPP1R27, EOMES, SMPD3, LRRC24, PFN4, FLRT3, LHX2, RELN, KCNV1, SPEF1, GLB1L2, LSMEM1, EPHA3, RBM20, LRRC3, DMRT1, IP6K3, INSM1, CTSK, LY6G6C, ANKRD30B, ZNF804B, AZU1, ADAM21, PPP1R37,
SPAG6, ABCA4, ZNF879, TSHZ1, PTPN7, MEIOB, EFEMP2, MMRN1, CD160, CSTB, ORMDL1, AMIGO3, GALNT9, TMEM184A, PITX2, OR14A2, ADH4, ARGFX, F13A1, BLVRB, SFN, LRRIQ4, PHYHIPL, DMBT1, IL12A,
TTLL2, MAGEB17, IL2RG, LGR5, RHAG, CYP26A1, PARP15, MMP20, SETSIP, BCAS1, NPIPA7, TRPM8, ASAH2, CDKL5, PVALB, PTTG1, SLC9A1, SFRP2, TM6SF1, CARNMT1, ZDHHC11B, SUPT20H, NEGR1, ADAMTS10, UBC,
HADHB, PRXL2A, SEC11A, GABARAPL1, GRID2IP, RB1CC1, BRIX1, CHPF2, WDR81, CD200R1L, RAB39B, MGAT3, EPHA1, GPR153, MED26, MARCHF1, PRX, DESI2, NXNL2, CYP2U1, SYNGR1, ZNF649, IGSF9B, IRS4, NFX1,
SEC62, IQGAP2

Decreased expression (176):
GLTP, ZNF778, PIDD1, MRM1, TMCO6, TMEM269, AGRN, SAMD14, BHLHE41, ZNF668, CLIP3, TRMT9B, NPHS1, TRPC6, WASF1, PNCK, FCRL5, ERN2, ATP9B, USF1, CSMD3, EBNA1BP2, FAM24B, DCST2, RHOV,
DYRK4, LEP, ARID5A, ZNF30, IKZF1, CHD3, S100A2, SMURF1, OXCT2, SH3RF3, SH2D2A, IFITM3, NPR1, SPDYE5, RPN2, NBPF10, RPL23, CAPN6, BEND6, TUBGCP6, NFIX, H3-3A, SMIM38, TRAPPC14, FLACC1,
KIAA0040, NKAP, BEST1, KLF16, DNMT3A, IFIT3, JAGN1, NUBPL, LASP1NB, FAM171A1, INAFM1, AMY2B, RASAL3, PPM1F, GARIN2, OTX1, CTF1, TAPBPL, ASIP, VSTM5, CERS1, NBPF20, FBXL22, GPER1, SARM1,
SERINC1, PMEPA1, ZNF624, CLPX, STK38L, KEL, SV2C, MXD1, GLRA1, GSTO2, RAPGEF5, FERMT3, MMP11, CLUL1, ELP3, COL5A3, ZNF112, STRAP, LIF, DNAJB7, OSCAR, CMTM6, MTPAP, HPRT1, RUSC2,
OSBPL8, CPE, RBM39, GPR108, ACD, DARS2, TIGD5, ZNF275, SOCS1, MKNK2, PTK2, SHPK, PEX11A, XKR4, OTX2, PAPPA, CATSPERG, SPEG, WDR75, ADAMTS19, NOP14, SHOC2, SLAIN1, HCN1, SMAGP,
STXBP1, SCAMP3, RDX, NOL8, CCDC171, NBPF8, CEP15, ALS2CL, CDK7, KIF26A, CTHRC1, NALCN, INKA1, WDPCP, NXPH1, TNFAIP2, SLC8A3, HARBI1, H3C4, ZNF408, PJVK, ZFR, GARIN1B, FAM151A, SCTR,
ARSD, ZNF25, CALCR, APELA, SLC45A3, OR1F1, ABCA12, FBN3, F8, BAG3, NFIL3, CCZ1B, ATP5PO, BAG1, ZNF610, SDHAF4, PHEX, DYNLT5, STAT4, MEI4, DMAP1, TP53BP1, ASTN1, DDX59, HIRIP3,
THOC1

Gene set: NPLOC4
nuclear protein localization 4 homolog (S. cerevisiae).  (NCBI Entrez Gene Database, 55666)
